BF-49-IA57_10uM
Homo sapiens, Harmonizome dataset NIBR DRUG-seq U2OS MoA Box Gene Expression Profiles

Dose=10uM, N-Hydroxyphthalimide, Ribonucleoside-Diphosphate Reductase Inhibitors targeting RRM1, GABRA1, RRM2 (Novartis, 10665)

Link: https://pubchem.ncbi.nlm.nih.gov/compound/10665
Set type: drug perturbation
Association: gene-drug perturbation associations by differential expression of gene following drug perturbation
Measurement: gene expression by RNA-seq

Increased expression (96):
MT2A, TIMP1, CTSB, KISS1, RNF145, HRNR, ITGB5, PHC2, MMP9, IL18, CXCL8, HMGA1, ATP6V0B, TM4SF1, TGM2, DNMBP, SPNS1, SDC4, VGF, SERPINA1, MFSD2B, UBALD2, IER3, LINC02762, UPP1,
SHC1, SCG5, CDK2AP2, MYL2, ETV4, HDAC5, PPP1R18, GLRX, TNIP1, RNASEH2A, SQSTM1, NPC2, RGS3, FOSL1, INF2, TBC1D10C, NFKBIE, SLC20A1, DDIT4, PDLIM4, CD63, UBC, ITGA3, B4GALT5, FBXO32,
ARPC1B, RGL2, FMNL1, CSF2, COL13A1, ID3, SH3GL1, FXYD5, C12orf57, CD59, PIH1D1, SYTL3, IFNGR2, SMAGP, SEC61A1, RPS15, NNMT, APOBEC3B, ITGA2, NEDD4L, PLAU, P4HB, PLXNB2, RPS5, CTSD,
CST3, ENKD1, C11orf86, WDR90, SAA2, FOXO1, SLC25A37, IER2, SLC27A1, NDRG1, MAFF, ABTB1, BAG6, CAMK2N1, TPM2, ARL4C, LPCAT1, OAF, TAFA5, CREB3L4, FHOD1

Decreased expression (82):
- PDLIM1 (PDZ and LIM domain 1)
- CLPTM1L (CLPTM1 like)
- TPM1 (tropomyosin 1)
- ACTG1 (actin gamma 1)
- FDFT1 (farnesyl-diphosphate farnesyltransferase 1)
- ERG28 (ergosterol biosynthesis 28 homolog)
- SNAPC1 (small nuclear RNA activating complex polypeptide 1)
- SCD (stearoyl-CoA desaturase)
- AP1M2 (adaptor related protein complex 1 subunit mu 2)
- RAB11FIP1 (RAB11 family interacting protein 1)
- CPA4 (carboxypeptidase A4)
- NPPB (natriuretic peptide B)
- KRT80 (keratin 80)
- S100A10 (S100 calcium binding protein A10)
- AKIP1 (A-kinase interacting protein 1)
- EDN2 (endothelin 2)
- TMSB4X (thymosin beta 4 X-linked)
- HMGCS1 (3-hydroxy-3-methylglutaryl-CoA synthase 1)
- SH3D19 (SH3 domain containing 19)
- WNT11 (Wnt family member 11)
- TCP11L1 (t-complex 11 like 1)
- FADS2 (fatty acid desaturase 2)
- MSMO1 (methylsterol monooxygenase 1)
- FSTL1 (follistatin like 1)
- MAB21L4 (mab-21 like 4)
- PFDN1 (prefoldin subunit 1)
- DHCR7 (7-dehydrocholesterol reductase)
- TRIM5 (tripartite motif containing 5)
- AJUBA (ajuba LIM protein)
- CFAP58 (cilia and flagella associated protein 58)
- TMEM37 (transmembrane protein 37)
- SH3BP5 (SH3 domain binding protein 5)
- CNN1 (calponin 1)
- TOP2B (DNA topoisomerase II beta)
- DIS3L (DIS3 like exosome 3'-5' exoribonuclease)
- ANO2 (anoctamin 2)
- RAB32 (RAB32, member RAS oncogene family)
- CDC6 (cell division cycle 6)
- ANXA10 (annexin A10)
- CDA (cytidine deaminase)
- CYCS (cytochrome c, somatic)
- EPB41L3 (erythrocyte membrane protein band 4.1 like 3)
- CA12 (carbonic anhydrase 12)
- SPTAN1 (spectrin alpha, non-erythrocytic 1)
- PLK2 (polo like kinase 2)
- MVK (mevalonate kinase)
- PLEKHG3 (pleckstrin homology and RhoGEF domain containing G3)
- EHBP1 (EH domain binding protein 1)
- SEC61A2 (SEC61 translocon subunit alpha 2)
- DBI (diazepam binding inhibitor, acyl-CoA binding protein)
- SDC2 (syndecan 2)
- MICA (MHC class I polypeptide-related sequence A)
- MOB3B (MOB kinase activator 3B)
- TAGLN (transgelin)
- ANXA2 (annexin A2)
- PCLO (piccolo presynaptic cytomatrix protein)
- TUFT1 (tuftelin 1)
- NUDT6 (nudix hydrolase 6)
- GLYR1 (glyoxylate reductase 1 homolog)
- MMAB (metabolism of cobalamin associated B)
- CCND2 (cyclin D2)
- IDH1 (isocitrate dehydrogenase (NADP(+)) 1)
- ANKRD2 (ankyrin repeat domain 2)
- TUBB2A (tubulin beta 2A class IIa)
- SOAT2 (sterol O-acyltransferase 2)
- FOXS1 (forkhead box S1)
- INPP5J (inositol polyphosphate-5-phosphatase J)
- CNN3 (calponin 3)
- SRSF7 (serine and arginine rich splicing factor 7)
- RNASE3 (ribonuclease A family member 3)
- C4orf46 (chromosome 4 open reading frame 46)
- OLFML3 (olfactomedin like 3)
- CTSL (cathepsin L)
- COL1A1 (collagen type I alpha 1 chain)
- DNAJC15 (DnaJ heat shock protein family (Hsp40) member C15)
- UBR2 (ubiquitin protein ligase E3 component n-recognin 2)
- LMCD1 (LIM and cysteine rich domains 1)
- CYB5A (cytochrome b5 type A)
- CDKN3 (cyclin dependent kinase inhibitor 3)
- CDC42EP3 (CDC42 effector protein 3)
- GADD45B (growth arrest and DNA damage inducible beta)
- ZNF404 (zinc finger protein 404)
